NVP-BHG712_COLO 205
Homo sapiens, Harmonizome dataset Tahoe Therapeutics Tahoe 100M Perturbation Atlas

NVP-BHG712 perturbation in COLO 205 cell line (Tahoe Therapeutics)

Set type: drug perturbation
Association: gene-drug perturbation associations by differential expression of gene following drug perturbation
Measurement: gene expression by RNA-seq

Increased expression (100):
- INTS6 (integrator complex subunit 6)
- DNAJC15 (DnaJ heat shock protein family (Hsp40) member C15)
- GCLC (glutamate-cysteine ligase catalytic subunit)
- ACTG1 (actin gamma 1)
- CYP3A5 (cytochrome P450 family 3 subfamily A member 5)
- PLSCR2 (phospholipid scramblase 2)
- ANXA2 (annexin A2)
- SMAD3 (SMAD family member 3)
- FTL (ferritin light chain)
- SRRM2 (serine/arginine repetitive matrix 2)
- SPTBN1 (spectrin beta, non-erythrocytic 1)
- CHST11 (carbohydrate sulfotransferase 11)
- VCL (vinculin)
- EEF2 (eukaryotic translation elongation factor 2)
- SYNE2 (spectrin repeat containing nuclear envelope protein 2)
- HSP90AA1 (heat shock protein 90 alpha family class A member 1)
- EPHB2 (EPH receptor B2)
- AKAP13 (A-kinase anchoring protein 13)
- HKDC1 (hexokinase domain containing 1)
- SIPA1L2 (signal induced proliferation associated 1 like 2)
- CTNNA1 (catenin alpha 1)
- RNF213 (ring finger protein 213)
- DDX5 (DEAD-box helicase 5)
- SHB (SH2 domain containing adaptor protein B)
- RAD51B (RAD51 paralog B)
- RPL35A (ribosomal protein L35a)
- ZSWIM6 (zinc finger SWIM-type containing 6)
- SEPTIN9 (septin 9)
- LMO7 (LIM domain 7)
- LOC112694756 (uncharaterized LOC112694756)
- LRCH1 (leucine rich repeats and calponin homology domain containing 1)
- LCN2 (lipocalin 2)
- HCN1 (hyperpolarization activated cyclic nucleotide gated potassium channel 1)
- HNRNPA2B1 (heterogeneous nuclear ribonucleoprotein A2/B1)
- DST (dystonin)
- HIVEP2 (HIVEP zinc finger 2)
- RPL37A (ribosomal protein L37a)
- RPS17 (ribosomal protein S17)
- HNRNPH1 (heterogeneous nuclear ribonucleoprotein H1)
- MCTP1 (multiple C2 and transmembrane domain containing 1)
- PHF3 (PHD finger protein 3)
- MYH9 (myosin heavy chain 9)
- PPP1R15A (protein phosphatase 1 regulatory subunit 15A)
- GOLGB1 (golgin B1)
- RPS8 (ribosomal protein S8)
- HSP90AB1 (heat shock protein 90 alpha family class B member 1)
- SLC38A2 (solute carrier family 38 member 2)
- RPS12 (ribosomal protein S12)
- RACK1 (receptor for activated C kinase 1)
- RPS3 (ribosomal protein S3)
- IMMP2L (inner mitochondrial membrane peptidase subunit 2)
- POU2F2 (POU class 2 homeobox 2)
- RPL7L1 (ribosomal protein L7 like 1)
- HSPA8 (heat shock protein family A (Hsp70) member 8)
- DIAPH1 (diaphanous related formin 1)
- UBAP2 (ubiquitin associated protein 2)
- PDLIM5 (PDZ and LIM domain 5)
- ARIH1 (ariadne RBR E3 ubiquitin protein ligase 1)
- SET (SET nuclear proto-oncogene)
- MX1 (MX dynamin like GTPase 1)
- MCL1 (MCL1 apoptosis regulator, BCL2 family member)
- CALM1 (calmodulin 1)
- HUWE1 (HECT, UBA and WWE domain containing E3 ubiquitin protein ligase 1)
- SPTAN1 (spectrin alpha, non-erythrocytic 1)
- FHIT (fragile histidine triad diadenosine triphosphatase)
- HSPH1 (heat shock protein family H (Hsp110) member 1)
- ANKRD11 (ankyrin repeat domain 11)
- RPL11 (ribosomal protein L11)
- TPM3 (tropomyosin 3)
- ELOF1 (elongation factor 1)
- KTN1 (kinectin 1)
- WNK1 (WNK lysine deficient protein kinase 1)
- BRD2 (bromodomain containing 2)
- SERINC5 (serine incorporator 5)
- JAK1 (Janus kinase 1)
- NCEH1 (neutral cholesterol ester hydrolase 1)
- RPL23 (ribosomal protein L23)
- NFAT5 (nuclear factor of activated T cells 5)
- EIF3A (eukaryotic translation initiation factor 3 subunit A)
- HSPD1 (heat shock protein family D (Hsp60) member 1)
- EIF4H (eukaryotic translation initiation factor 4H)
- OARD1 (O-acyl-ADP-ribose deacylase 1)
- AGAP1 (ArfGAP with GTPase domain, ankyrin repeat and PH domain 1)
- COX4I1 (cytochrome c oxidase subunit 4I1)
- ENO1 (enolase 1)
- HDAC4 (histone deacetylase 4)
- ZC3H13 (zinc finger CCCH-type containing 13)
- HNRNPU (heterogeneous nuclear ribonucleoprotein U)
- IGF2 (insulin like growth factor 2)
- ITGA3 (integrin subunit alpha 3)
- MYO19 (myosin XIX)
- SF3B1 (splicing factor 3b subunit 1)
- RPL13A (ribosomal protein L13a)
- NACA (nascent polypeptide associated complex subunit alpha)
- ACTN1 (actinin alpha 1)
- FARP1 (FERM, ARH/RhoGEF and pleckstrin domain protein 1)
- TNS4 (tensin 4)
- EEF1D (eukaryotic translation elongation factor 1 delta)
- PLEKHA6 (pleckstrin homology domain containing A6)
- CCND3 (cyclin D3)

Decreased expression (100):
- ZMYND8 (zinc finger MYND-type containing 8)
- HSP90B1 (heat shock protein 90 beta family member 1)
- GAPDH (glyceraldehyde-3-phosphate dehydrogenase)
- TXNIP (thioredoxin interacting protein)
- H1-0 (H1.0 linker histone)
- TMPRSS4 (transmembrane serine protease 4)
- P4HA1 (prolyl 4-hydroxylase subunit alpha 1)
- FNDC3B (fibronectin type III domain containing 3B)
- PTBP3 (polypyrimidine tract binding protein 3)
- RHOBTB3 (Rho related BTB domain containing 3)
- HLA-B (major histocompatibility complex, class I, B)
- NT5C3A (5'-nucleotidase, cytosolic IIIA)
- TPT1 (tumor protein, translationally-controlled 1)
- ATP1B1 (ATPase Na+/K+ transporting subunit beta 1)
- EPS8 (EGFR pathway substrate 8, signaling adaptor)
- HSPA5 (heat shock protein family A (Hsp70) member 5)
- NDRG1 (N-myc downstream regulated 1)
- UBC (ubiquitin C)
- ERRFI1 (ERBB receptor feedback inhibitor 1)
- YWHAZ (tyrosine 3-monooxygenase/tryptophan 5-monooxygenase activation protein zeta)
- PTMA (prothymosin alpha)
- CCNL1 (cyclin L1)
- PARP14 (poly(ADP-ribose) polymerase family member 14)
- STAT1 (signal transducer and activator of transcription 1)
- P4HB (prolyl 4-hydroxylase subunit beta)
- BTBD9 (BTB domain containing 9)
- NPEPPS (aminopeptidase puromycin sensitive)
- RNF149 (ring finger protein 149)
- PDIA3 (protein disulfide isomerase family A member 3)
- ERO1A (endoplasmic reticulum oxidoreductase 1 alpha)
- XAF1 (XIAP associated factor 1)
- MBNL2 (muscleblind like splicing regulator 2)
- ZKSCAN1 (zinc finger with KRAB and SCAN domains 1)
- SREBF2 (sterol regulatory element binding transcription factor 2)
- SCD (stearoyl-CoA desaturase)
- ATP2C2 (ATPase secretory pathway Ca2+ transporting 2)
- APOL1 (apolipoprotein L1)
- IFNGR1 (interferon gamma receptor 1)
- ZFP36L1 (ZFP36 like 1 zinc finger CCCH-type)
- EPSTI1 (epithelial stromal interaction 1)
- ELF3 (E74 like ETS transcription factor 3)
- B2M (beta-2-microglobulin)
- EGLN3 (egl-9 family hypoxia inducible factor 3)
- CPEB4 (cytoplasmic polyadenylation element binding protein 4)
- SSH2 (slingshot protein phosphatase 2)
- MACC1 (MET transcriptional regulator MACC1)
- AP3B1 (adaptor related protein complex 3 subunit beta 1)
- EHF (ETS homologous factor)
- ABLIM1 (actin binding LIM protein 1)
- ARHGAP32 (Rho GTPase activating protein 32)
- SPATS2L (spermatogenesis associated serine rich 2 like)
- HLA-E (major histocompatibility complex, class I, E)
- FOS (Fos proto-oncogene, AP-1 transcription factor subunit)
- RAB11FIP1 (RAB11 family interacting protein 1)
- PAN3 (poly(A) specific ribonuclease subunit PAN3)
- UBR2 (ubiquitin protein ligase E3 component n-recognin 2)
- IRF1 (interferon regulatory factor 1)
- RBM39 (RNA binding motif protein 39)
- GCC2 (GRIP and coiled-coil domain containing 2)
- IFI6 (interferon alpha inducible protein 6)
- SORBS1 (sorbin and SH3 domain containing 1)
- CMPK1 (cytidine/uridine monophosphate kinase 1)
- GPRC5A (G protein-coupled receptor class C group 5 member A)
- PIK3C2A (phosphatidylinositol-4-phosphate 3-kinase catalytic subunit type 2 alpha)
- ATP1A4 (ATPase Na+/K+ transporting subunit alpha 4)
- ASH1L (ASH1 like histone lysine methyltransferase)
- LOC102724023 (glutamine amidotransferase class 1 domain containing 3B)
- ATP10B (ATPase phospholipid transporting 10B (putative))
- TM9SF3 (transmembrane 9 superfamily member 3)
- PTEN (phosphatase and tensin homolog)
- STAT3 (signal transducer and activator of transcription 3)
- ARHGAP5 (Rho GTPase activating protein 5)
- DENND4C (DENN domain containing 4C)
- PGK1 (phosphoglycerate kinase 1)
- ST14 (ST14 transmembrane serine protease matriptase)
- ZMYM2 (zinc finger MYM-type containing 2)
- PPP1CB (protein phosphatase 1 catalytic subunit beta)
- UBAC2 (UBA domain containing 2)
- RUNX1 (RUNX family transcription factor 1)
- FNDC3A (fibronectin type III domain containing 3A)
- ESYT2 (extended synaptotagmin 2)
- ABCA1 (ATP binding cassette subfamily A member 1)
- EXT1 (exostosin glycosyltransferase 1)
- TMEM123 (transmembrane protein 123)
- SLC38A1 (solute carrier family 38 member 1)
- LY6E (lymphocyte antigen 6 family member E)
- WDR45B (WD repeat domain 45B)
- MBOAT2 (membrane bound glycerophospholipid O-acyltransferase 2)
- GBE1 (1,4-alpha-glucan branching enzyme 1)
- TMEM62 (transmembrane protein 62)
- NEDD9 (neural precursor cell expressed, developmentally down-regulated 9)
- IFIT3 (interferon induced protein with tetratricopeptide repeats 3)
- PRSS3 (serine protease 3)
- PDK3 (pyruvate dehydrogenase kinase 3)
- TBL1XR1 (TBL1X/Y related 1)
- DLG1 (discs large MAGUK scaffold protein 1)
- UFM1 (ubiquitin fold modifier 1)
- FNIP1 (folliculin interacting protein 1)
- APOL6 (apolipoprotein L6)
- NAMPT (nicotinamide phosphoribosyltransferase)
